Organism: Homo sapiens
Source: Enrichr library HDSigDB Human 2021
Set type: gene signatures collected for Huntington's disease research
Resource: https://www.hdinhd.org/

Genes (1418):
AAK1, AAMDC, ABAT, ABCA1, ABCA6, ABCA7, ABCA8, ABCB10, ABCB6, ABCC1, ABHD12, ABHD3, ABHD6, ABI1, ABLIM3, ABR, ACAP2, ACO2, ACOT1, ACOT2, ACOX1, ACOX3, ACP3, ACSL3, ACSL6,
ACSS1, ACSS2, ACTR3, ACVR1, ACVR1C, ACY3, ADA, ADAM8, ADAMTS9, ADCY1, ADCY2, ADCY9, ADGRF4, ADGRV1, ADHFE1, ADORA1, ADSS1, AFF1, AFMID, AGT, AGTR1, AHCYL1, AHCYL2, AK5, AKR1A1,
ALDH1A1, ALDH1B1, ALDH1L2, ALDH5A1, ALDOC, ALOX12B, AMIGO1, AMOTL1, AMPH, AMT, ANAPC5, ANGPT1, ANKFN1, ANKRD29, ANKRD33B, ANKRD39, ANKRD44, ANKRD63, ANKS1B, ANLN, ANO2, ANO3, ANXA11, ANXA5, AOC2,
AP1G2, AP1S1, AP2B1, AP3B1, APBB1IP, APEH, API5, APOD, APOL1, APOL2, APOL3, APOL4, ARF3, ARHGAP12, ARHGAP29, ARHGAP6, ARHGEF10, ARHGEF2, ARHGEF25, ARHGEF26, ARHGEF37, ARID5B, ARL6IP6, ARMCX5-GPRASP2, ARPC1A,
ARPC2, ARPC4, ARPC5, ARR3, ARRB2, ARRDC1, ARRDC2, ARSB, ASL, ASRGL1, ATAT1, ATF6, ATG9A, ATG9B, ATP10B, ATP10D, ATP11A, ATP1A2, ATP1B1, ATP1B2, ATP2A2, ATP2B1, ATP6V0E2, ATP6V1B1, ATP6V1G2,
ATPAF1, B3GALT2, BAG4, BAIAP3, BAMBI, BAP1, BAZ2B, BBX, BCHE, BCL2L11, BDNF, BHLHE40, BMP1, BOK, BRCA1, BRD9, BRINP1, BRINP3, BRK1, BRWD1, BSCL2, BTBD3, BTBD9, BUB3, C1QL2,
C1QL3, C2CD5, C4A, C4B, C4B_2, CA13, CA2, CA4, CABLES2, CABP7, CACNA1G, CACNB2, CACNG6, CALB1, CALM1, CALM2, CALM3, CALR, CAMK1D, CAMK2A, CAMK2B, CAMK2D, CAMK2G, CAMK2N1, CAMK2N2,
CAMKK1, CAMKK2, CAMTA1, CAP1, CAP2, CAPN3, CAPN5, CAPSL, CAPZA2, CAPZB, CARD14, CARHSP1, CASR, CAST, CATSPERZ, CBLB, CBX2, CBX4, CBX8, CCBE1, CCDC136, CCDC3, CCDC40, CCDC73, CCDC88B,
CCL27, CCNF, CD109, CD24, CD38, CD82, CDC14B, CDC14C, CDC40, CDC42SE2, CDC45, CDH11, CDH24, CDH26, CDH9, CDHR1, CDIP1, CDK16, CDK18, CDK3, CDK5RAP1, CDK7, CDKL1, CDKN1C, CDR2,
CELF2, CEMIP2, CEP135, CEP164, CFAP100, CFAP300, CFAP43, CFAP54, CFAP74, CHDH, CHGB, CHI3L1, CHID1, CHKA, CHN1, CHRD, CHRM1, CHRM3, CHRNA4, CHRNB4, CHST11, CHTF18, CIDEA, CIRBP, CITED2,
CLDN12, CLDN14, CLDN22, CLDN24, CLEC14A, CLEC1A, CLEC5A, CLEC9A, CLIC4, CLMP, CLSTN2, CLU, CLVS2, CNIH2, CNIH3, CNKSR2, CNOT4, CNTN2, COBL, COBLL1, COL13A1, COL20A1, COL2A1, COL5A3, COL9A2,
COLGALT2, COPG1, COPS9, COQ2, COX6B2, CPE, CPLX1, CPLX2, CPNE4, CPNE6, CPNE7, CPNE9, CRACDL, CRHBP, CRIM1, CRLS1, CSNK1A1, CTNNA1, CTSZ, CTTN, CTXN1, CTXND1, CUBN, CUL7, CXCL14,
CYB5B, CYB5R3, CYB5R4, CYBRD1, CYP27A1, CYP2J2, CYP4F11, CYP4F12, CYP4F2, CYP4F3, CYP4X1, CYP51A1, DAB1, DCAF6, DCLK1, DCLK3, DCN, DCX, DDAH1, DDN, DDX21, DDX60, DENND1B, DEPP1, DESI1,
DFFA, DGAT2L6, DHCR7, DHX33, DKK3, DLAT, DLG2, DLG3, DLGAP1, DLX1, DLX4, DLX6, DLX6-AS1, DMGDH, DMRT2, DMRT3, DMTF1, DNAH11, DNAH12, DNAJA4, DNAJC1, DNAJC16, DNAJC21, DNAJC5, DNHD1,
DOC2A, DOC2B, DOCK4, DOCK7, DPF3, DPP6, DPYSL3, DR1, DRD5, DROSHA, DSP, DST, DUSP15, DUSP18, DUSP5, DUSP6, DYNLL1, E2F2, ECE2, ECH1, EDEM2, EDNRB, EFNA3, EFNB3, EFR3A,
EFR3B, EFTUD2, EHD3, EIF1B, ELAPOR1, ELAVL1, ELAVL2, ELF1, ELMO2, EMC4, EMILIN2, ENC1, ENO2, ENOX1, ENPP1, ENPP6, ENTPD6, EPB41L4B, EPC1, EPHA10, EPHA3, EPHA4, EPHA6, EPHA7, EPHX2,
EPOP, ERC1, ERC2, ERCC3, ERG28, ERVFRD-1, EVC2, EYA4, EZH1, FAAH, FADS1, FAH, FAHD2A, FAHD2B, FAM107A, FAM131A, FAM13C, FAM161A, FAM216A, FAM90A1, FAM90A10, FAM90A12, FAM90A13, FAM90A14, FAM90A15,
FAM90A16, FAM90A17, FAM90A18, FAM90A19, FAM90A20, FAM90A22, FAM90A23, FAM90A24, FAM90A26, FAM90A27P, FAM90A2P, FAM90A5, FAM90A7, FAM90A8, FAM90A9, FAN1, FASTKD5, FAT1, FAT4, FBL, FBXW11, FBXW7, FCHSD1, FDFT1, FEZF2,
FGD3, FGF1, FGF9, FGFR1OP2, FGFR4, FHOD3, FIBIN, FIRRE, FKBP1A, FKBP1C, FKBP5, FKBP9, FLNC, FLOT1, FLOT2, FLRT3, FNDC1, FNDC5, FOLH1, FOLH1B, FOXC1, FOXD1, FOXD2, FOXN2, FPGT,
FREM3, FRMD4B, FUT8, FZD5, FZD8, GAB2, GAB4, GABBR1, GABRA2, GABRA4, GABRA5, GABRB1, GABRD, GADD45G, GALK1, GALNT17, GALNT6, GAP43, GAREM1, GARNL3, GDAP2, GDF11, GFOD1, GGACT, GINS2,
GJA1, GJB1, GLDC, GLIS3, GLP2R, GLT8D2, GLUD1, GLUD2, GLUL, GMCL1, GMCL2, GMFB, GNAI2, GNAO1, GNAQ, GNG11, GNG3, GNG4, GOLM1, GPC3, GPD1, GPI, GPM6B, GPR137C, GPR62,
GPR83, GPRASP2, GPRC5B, GPSM1, GPX1, GRAMD1B, GRB10, GREB1L, GREM1, GRHL1, GRIA1, GRIA2, GRID2, GRIK2, GRM1, GRM3, GSG1L, GSN, GSTM1, GSTM2, GSTM3, GSTM5, GSX1, GSX2, GTF2H2,
GTF2H2C, GTF2H2C_2, GUCY2GP, HABP4, HACD2, HACL2, HAPLN1, HAPLN4, HBQ1, HCFC2, HCN3, HEBP1, HEBP2, HECTD2, HEG1, HEY1, HHIP, HIPK4, HIVEP2, HJURP, HLCS, HLF, HMGCS1, HNRNPUL2, HOMER1,
HOMER3, HOOK2, HOPX, HOXA2, HOXA7, HOXC13, HOXC4, HOXC6, HPCA, HPDL, HPN, HR, HRK, HS3ST4, HSP90B1, HSP90B2P, HSPH1, HTR1B, HTR2A, HTR4, HTRA1, HTRA4, HTT, HVCN1, IDH3B,
IDO2, IFI27, IFI27L1, IFI27L2, IFIH1, IFT20, IFT56, IGF2-AS, IGFBP5, IGHM, IGSF11, IGSF3, IL17RA, IL17RB, IL1R1, IL1RAP, IL20RB, IL33, ILK, INA, INAFM2, INCA1, INKA2, IP6K2, IPPK,
IQCJ-SCHIP1, IQGAP2, IQSEC3, IRF7, ISCA1, ITGA11, ITGA8, ITGB7, ITIH3, ITPA, ITPKA, ITPRID1, IVD, IYD, JAKMIP1, JPH1, KALRN, KAT2B, KAT6B, KAZALD1, KBTBD11, KCNA1, KCNAB2, KCNC1, KCNC2,
KCNC3, KCNE5, KCNG4, KCNIP2, KCNIP4, KCNJ10, KCNN2, KCNQ5, KCNS2, KCNS3, KCNT1, KCTD1, KCTD10, KCTD4, KCTD6, KHDRBS3, KHNYN, KIAA1755, KIF17, KIF5C, KIF9, KIFBP, KIT, KLHL13, KLHL14,
KLHL2, KLK8, KPTN, KRT12, KRT28, KRT5, KRT9, KY, LAD1, LAG3, LAMA2, LAMC2, LAMP5, LANCL1, LARGE1, LATS2, LCAT, LCP1, LCT, LDHD, LDLRAD3, LDLRAP1, LETM2, LGALS3BP, LGALS9,
LGALS9B, LGALS9C, LGMN, LGR4, LGR5, LHX4, LIMD2, LIN28B, LINGO3, LMO4, LNX2, LPAR1, LRATD1, LRIG1, LRRC10B, LRRC20, LRRC3, LSM11, LSM8, LTBP2, LURAP1L, LY6E, LYNX1, LYNX1-SLURP2, LYST,
LZTS3, MAD1L1, MAGED2, MAGEL2, MAGI2, MALAT1, MAML2, MAP2K1, MAP3K20, MAP4K3, MAP4K4, MAP6D1, MAPK1, MAPK10, MARCHF8, MARCKS, MAS1, MB21D2, MCM6, MED12, MEIS1, METTL17, METTL3, MFAP3L, MGAT5B,
MICAL2, MICOS10-NBL1, MIF4GD, MINDY1, MIPEP, MIR124-1HG, MMD, MMD2, MMP17, MMP19, MOB3B, MRGPRE, MRPL48, MRPS18A, MSMO1, MSRA, MT3, MTCH2, MTERF1, MTHFS, MTMR1, MTMR12, MTSS1, MTURN, MX1,
MX2, MXRA7, MYH3, MYLK3, MYO1E, MYO5B, MYOC, MYT1, N4BP2, NAA11, NAA50, NAGK, NAPA, NAPEPLD, NBL1, NCALD, NCAM2, NCAPD2, NCKAP5, NCS1, NDRG2, NDUFA10, NDUFA12, NDUFV3, NEBL,
NECTIN3, NEFH, NEFL, NEK5, NELL2, NEO1, NET1, NETO1, NETO2, NEUROD6, NEUROG2, NFE2L3, NFX1, NFYA, NFYC, NHLH1, NHLH2, NHSL1, NIFK, NIPAL3, NKD2, NMNAT3, NMT1, NNAT, NPR1,
NPTN, NPTX1, NPTXR, NPY, NPY2R, NPY5R, NR4A3, NRCAM, NRIP1, NRL, NRN1, NRP1, NSDHL, NSF, NSG1, NSMCE3, NSMF, NT5DC3, NTRK2, NTSR1, NTSR2, NUDT15, NUDT3, NUP62CL, NUSAP1,
OASL2P, OCIAD2, ODAD1, OGA, OGFRL1, OGN, OLFM1, OLFM2, OLFML2B, ONECUT1, ONECUT2, OPRD1, ORAI2, ORAI3, OSBPL5, OSBPL6, OTOF, OTOGL, OTOS, OTUD7B, OVGP1, P3H2, PAFAH1B3, PAK1, PALD1,
PALLD, PANTR1, PAQR8, PARK7, PARM1, PARP1, PARP12, PARP4, PARP6, PAX2, PBX2, PCDH10, PCDH11X, PCDH11Y, PCDH15, PCDH20, PCDHB5, PCSK2, PDE11A, PDYN, PDZD2, PDZRN3, PDZRN4, PEAK1, PELI2,
PENK, PFKP, PFN1, PGBD5, PGD, PGM5, PHACTR2, PHKG1, PI4KA, PIP4K2C, PIP5K1B, PITPNC1, PJA2, PKD1L3, PKP2, PLA2G2F, PLA2G4A, PLA2G4E, PLA2G7, PLAGL1, PLAT, PLCB1, PLCZ1, PLD1, PLEKHA2,
PLEKHA6, PLK2, PLK5, PLPP2, PLPP3, PLPP4, PLPPR1, PLS3, PLXDC2, PLXNA4, PLXNB3, PNMA8A, POFUT1, POFUT4, POLB, POLR2A, POLR3D, POP5, POU4F2, PPFIA2, PPFIBP1, PPIL2, PPL, PPM1E, PPP1R1A,
PPP1R26, PPP1R3B, PPP1R7, PPP2R5C, PPP3CA, PPP3R1, PPP4R4, PRCD, PRDM8, PRDX4, PRDX6, PREX2, PRICKLE1, PRICKLE2, PRIM2, PRKACA, PRKAG2, PRKCA, PRKCB, PRKCD, PRKCE, PRKCG, PRKCQ, PRKG2, PRMT8,
PROKR2, PRR14L, PRRG1, PRRG3, PRRT2, PRSS12, PRSS23, PRSS35, PRTG, PRXL2A, PSAT1, PSD3, PSMB10, PSME1, PSME4, PSRC1, PTCD3, PTER, PTGS2, PTK2B, PTMA, PTPN21, PTPN3, PTPRJ, PTPRO,
PTPRVP, PXDN, PYGB, QSOX1, RAB15, RAB3IP, RAB40A, RAB40AL, RAB40B, RAB6B, RAB8B, RABGAP1L, RACGAP1, RAG1, RAI2, RALGAPA1, RALGPS1, RAMP2, RAPGEF2, RAPGEFL1, RASAL2, RASD1, RASD2, RASGEF1B, RASGRP1,
RASL11A, RAVER2, RBFOX1, RBM12B, RBMS1, RDX, RERG, REST, RFLNB, RFTN1, RFX3, RGCC, RGL1, RGS7BP, RGS8, RHBDF1, RHOJ, RHOU, RIMS2, RIN1, RND2, RND3, RNF122, RNF144A, RNF149,
RNF182, RNF213, RNF38, RNF43, RNR2, ROBO3, ROCK2, RRBP1, RSAD1, RSAD2, RSPH9, RSPO2, RSPO3, RTF2, RTL3, RTL8A, RTL8B, RTL8C, RUNX2, RWDD3, RYR2, S1PR1, SAMHD1, SBF2, SBNO1,
SC5D, SCCPDH, SCGN, SCHIP1, SCIN, SCML4, SCN1B, SCN2B, SCN3A, SCN3B, SCN4B, SCN5A, SCN7A, SCN9A, SCRN1, SCUBE1, SDF4, SDK1, SEBOX, SEC14L2, SEC14L4, SEL1L3, SELENOW, SEMA3A, SEMA3D,
SEMA4D, SEMA5A, SEMA6A, SEMA7A, SENP2, SEPTIN3, SEPTIN5, SERINC5, SERPINB8, SERPINF1, SERPINF2, SERPING1, SERTM1, SESN1, SFMBT2, SFPQ, SFXN5, SGPP2, SH3BGRL3, SH3BP5, SH3GL2, SH3RF2, SH3TC2, SHISA6, SHMT2,
SHOX2, SHROOM1, SHTN1, SIDT1, SIRPA, SIRPB1, SIRPG, SIRT2, SIX3, SKOR1, SLA, SLC12A7, SLC1A2, SLC1A3, SLC20A1, SLC24A1, SLC24A2, SLC25A14, SLC25A23, SLC27A3, SLC30A2, SLC35F3, SLC39A10, SLC39A14, SLC39A2,
SLC45A3, SLC4A4, SLC5A5, SLC67A1, SLC6A15, SLC6A20, SLC6A7, SLC6A8, SLC7A14, SLC9A2, SLC9A4, SLC9B2, SLMAP, SMAD3, SMIM10L1, SMIM13, SMIM17, SMIM20, SMOC1, SMOC2, SMS, SNAP25, SNCAIP, SNTB2, SOCS2,
SOCS5, SORBS3, SORCS1, SORCS3, SORT1, SOWAHA, SOX1-OT, SOX11, SOX8, SP110, SPAG5, SPAG6, SPARC, SPARCL1, SPATA2L, SPCS3, SPG11, SPINT2, SPIRE1, SPRED1, SPRED2, SQLE, SRPK3, SRSF9, SSBP2,
SSC4D, SSPOP, SSTR1, SSTR2, ST18, ST6GALNAC5, ST8SIA5, ST8SIA6, STAC2, STAC3, STAT6, STC1, STC2, STIL, STIM1, STIM2, STMN1, STPG1, STRA6, STX1B, STXBP6, SUDS3, SUSD6, SV2B, SYBU,
SYN2, SYNDIG1, SYNE1, SYNE3, SYNE4, SYNJ1, SYNPO, SYT1, SYT7, SYT9, SYTL2, TACC2, TAFA1, TAL1, TAMALIN, TANC1, TAP2, TBC1D16, TBC1D2B, TBC1D9B, TBCE, TBL1X, TBL1Y, TBX5, TCFL5,
TCIRG1, TDRD6, TEAD1, TEF, TEKT5, TESC, TET1, TET2, TEX15, TEX2, TFR2, TGFA, TGFB2, THBS1, THBS2, THBS3, THPO, THRSP, THSD4, TIMP2, TIMP4, TJP2, TLE1, TM6SF2, TMC3,
TMC4, TMCC1, TMEM114, TMEM121B, TMEM132E, TMEM150A, TMEM150C, TMEM163, TMEM171, TMEM200A, TMEM232, TMEM245, TMEM25, TMEM252, TMEM38A, TMEM47, TMEM91, TMPRSS5, TMTC1, TNFRSF11A, TNFRSF13C, TNFRSF25, TNFRSF8, TNFRSF9, TNNI1,
TOB2, TOX4, TP73, TPM1, TPPP, TRADD, TRAIP, TRAK2, TRANK1, TRHDE, TRIM2, TRIM26, TRIM37, TRIM56, TRIM66, TRIM9, TRMT2B, TRNP1, TRPA1, TRPC6, TRPS1, TSHZ1, TSPAN13, TSPAN14, TSPAN17,
TSPAN5, TSPAN7, TSPYL5, TTC14, TTC19, TTC39C, TTL, TTLL11, TTLL3, TTYH1, TUBA1A, TUBA1B, TUBA4A, TUBA8, TVP23A, TWIST1, TXNL4A, TXNL4B, TYRP1, U2AF1L4, UBAC2, UBASH3A, UBASH3B, UBE2A, UBE2G2,
UBE2W, UBTD2, UBXN2B, UCKL1, UNC5C, UPF2, USB1, USP18, USP41P, USP48, USP6NL, UVRAG, VAMP1, VAMP2, VANGL1, VAT1, VILL, VIM, VSTM2A, VSX2, VWA3A, VWA5A, VWA5B1, WASF1, WASF2,
WASL, WDR6, WDR62, WDSUB1, WFS1, WIPF1, WIPF3, WLS, WNK4, WNT16, WNT3, WRAP73, WRN, WSB2, XAF1, XRCC2, XRCC3, YIPF1, YPEL4, YWHAH, ZAP70, ZBTB11, ZBTB18, ZBTB20, ZC3HAV1,
ZDBF2, ZDHHC6, ZFHX3, ZFP28, ZFP91, ZGRF1, ZMYND8, ZNF365, ZNF483, ZNF488, ZNF503, ZNF670, ZNF706, ZNF740, ZNF804A, ZSCAN21, ZSWIM5, ZYX

Gene set: Differentially Expressed Genes In Hippocampus Of 10 Mon HD Q175 Mice Vs Q20 GSE73503
Study: GSE73503
